Organism: Homo sapiens
Source: Harmonizome dataset LINCS L1000 CMAP CRISPR Knockout Consensus Signatures
Set type: gene perturbation
Association: gene-gene associations by differential expression of gene A following perturbation of gene B
Measurement: gene expression by L1000 assay

Increased expression (250):
SIRT3, AKR1C3, MAP7, OLFM4, PUF60, SMC1A, MALL, CEACAM5, SELENOP, BHLHE41, SCD, DCK, SERPINA1, SRC, ID1, NR2F1, DHCR24, DHFR, MYB, ZNF185, MAL, TXNDC9, FGFR3, VCAM1, AOC1,
TIMP3, AKR1C1, PI3, HMGB1, CEACAM6, CEP55, CXCL9, FABP1, DHCR7, IGFBP5, SERPINB5, KIF11, IMPA2, KIF20A, TSPAN6, AKAP7, TNS3, COL6A3, PDZD8, ENPP2, PITX3, CEACAM7, ANPEP, CRYBG1, S100P,
PGD, CIAO3, OIP5, CTSZ, SERPINE2, CD320, LOXL1, SLC47A1, HMGB3, SORL1, CD177, CXCL12, SPOCK1, PYGB, POLR2L, USH1C, ARMC1, SLC37A4, CCN2, IPO5, AKR1C2, GSTP1, RRP1B, SCRIB, GGH,
LMNB1, DLGAP5, FBN2, SEPTIN10, CD9, EAF2, DACH1, LGR4, ALDH5A1, MARCKSL1, P3H2, CHKB, TALDO1, SYBU, MZB1, PSD3, MCOLN1, SSBP2, PRKDC, UGDH, NOX1, MYO5C, CPB1, SPARC, EPS8L2,
PTGDS, KRT20, SOX9, CAAP1, ELN, CCNA2, TSPAN8, CDCA4, LTF, IGFBP2, JCHAIN, VPREB3, TMEM176B, INSIG1, ID4, BGN, LYZ, PLPP3, PRSS3, TMT1A, CD151, TNC, S100A6, DDAH1, PCYOX1,
ERLIN2, HLA-DQA1, PRKAR2B, FSTL1, POU2AF1, UCHL1, BASP1, COL6A2, CPS1, CPE, ACTB, CLDN10, DDR2, TCTA, KANK1, H1-10, KIF14, NTS, NCAPD2, H2AZ2, SHMT1, SEPHS1, DHRS11, PIN1, SYNJ2,
GPA33, PTP4A2, NSDHL, AHCY, VBP1, C1S, PCP4, EIF5B, CIT, EPHX2, CDC20, ICMT, SC5D, CCT5, GANAB, APOM, CIAPIN1, SERPINB1, IL2RG, ISOC2, ADGRA3, LSS, CDC45, SUB1, ASPH,
SEH1L, TOP2A, APIP, NUDT21, NEK2, GET1, TUBA4A, ARSL, RUVBL2, A1CF, POLR2D, PRKCA, SMC2, RIDA, AZU1, LRIG1, SEMA4D, TUBB3, DNASE1L3, IRAK1, HELLS, NEFH, RNF186, CALML4, TMEM176A,
MET, TCEA1, LMNB2, MMP7, BBOX1, PRPF4, MYBL1, LGR5, CYFIP2, HMMR, SLC6A8, MSH2, BACE2, SCNN1A, TUBB4B, YWHAH, ZMIZ1, YIF1A, CDH17, MARCKS, LIG1, SUCLA2, OSBPL10, TM4SF1, NHERF1,
TECR, ITPRID2, ERLIN1, SLC22A4, DAB2, BOP1, EIF4A3, RAD23B, CDH1, MCM5, PGAP2, DUOX2, CD27, USP22, NUSAP1, FARP1, CPSF1, HACL2, KIF1B, PEX5, AUTS2, KIF15, AGT, CTSB, SSX2IP

Decreased expression (249):
ISG15, MX1, IFI44L, IFIT1, IFI44, ATF3, IFI6, HERC5, HERC6, IFI27, CXCL8, OAS2, MAGEA3, MX2, XAF1, STK10, RSAD2, FABP4, DDX60, RIGI, FOSB, IGF2BP3, CYP4B1, BST2, OAS1,
CD36, OAS3, IFIH1, HSPA1A, WSB1, LY6E, IFIT3, PARP12, OASL, UBE2L6, LCP1, NIBAN1, NOTCH2NLA, IFI35, BCHE, EGR3, SP110, GADD45A, IFI16, HOMER1, LAMP3, FOSL2, IRF7, HSPB8, DUSP5,
RPL10, ELF4, MAGEA12, DDIT3, CLEC2B, ASS1, IER5, SP100, PRAME, ASPN, CRABP1, USP18, ADGRF5, CDC42SE1, RTP4, SAMD4A, CCL20, HSPA6, KLHL24, IRF9, CDKN1A, PYCARD, EGR1, MLPH, NPIPB3,
RAMP1, ACOT9, ITGA4, CITED2, PARP8, THBS2, GOLGA8A, BEX3, RUFY2, PMAIP1, ACTG2, RRAGD, GATA6, ZNF160, ZNF721, GBP2, F2RL1, GPR137B, TFRC, CSAD, ENTPD1, MYO6, MEF2C, MAGEA11, NR4A2,
IFIT5, RNPS1, KRT23, UFC1, MYO1C, RGS16, GTF2H2B, ADH1B, JUNB, NUAK1, HBEGF, NXN, IL6, IVNS1ABP, CREM, CD83, MIR22HG, GUK1, GSDMB, IL1RN, MDK, TACSTD2, SNAI2, PLK2, TRIM38,
BBX, TDO2, LY96, PPFIBP1, MYLIP, UCP2, DUSP10, PHF11, RGS4, WASL, DNAJB1, PPP1R15A, DYRK3, KLF6, MBL2, SLC2A3, SHFL, ANGPT2, CSRP3, DDX3Y, MORC4, FBXO9, JAK2, EGFL6, GUSBP3,
ALDH1A3, BTN2A2, ITGAM, MICB, HSPA2, YPEL5, MAF, VAMP8, HMOX1, DNM1L, RTN2, IL10RA, SPON2, CD34, SMURF2, PSMB9, MYO1B, AKAP12, SAMHD1, ACKR3, WDR26, MMP19, MYO1F, NEU1, IFIT2,
LINC00623, TNFAIP3, HTR2B, GRB7, POSTN, ZC3HAV1, DES, KLF11, ATP6V1D, RAB8B, GUCY1A1, MAFF, ATP6V1E1, GYPC, CNPY3, FMOD, NR4A1, RELN, C1orf54, SHC1, ZNF267, CHST12, DEGS1, NCALD, EVI2A,
EFHC1, ATP2B4, IDS, TENT5A, ADAR, RBM5, ARID4A, IER2, CXCL2, ST3GAL5, CLIC1, KLF2, FILIP1L, ABCG2, TRIP12, HSPB1, SH3GLB1, COL21A1, STX4, LOC105375355, CDH5, DCN, ARF3, FEZ1, REEP1,
ARHGAP29, EIF2AK2, TCIM, ZNF84, USP3, IFT25, SAMD9, BAG2, ST3GAL6, RAB38, FXR1, ZNF224, UBFD1, NDUFB2, IFRD1, USP36, SOHLH2, KDM5D, CRYBG3, FRY, CAV1, DYNLT1, MYL12A, GLRX

Set: ALDH4A1
aldehyde dehydrogenase 4 family, member A1. This protein belongs to the aldehyde dehydrogenase family of proteins. This enzyme is a mitochondrial matrix NAD-dependent dehydrogenase which catalyzes the second step of the proline degradation pathway, converting pyrroline-5-carboxylate to glutamate. Deficiency of this enzyme is associated with type II hyperprolinemia, an autosomal recessive disorder characterized by accumulation of delta-1-pyrroline-5-carboxylate (P5C) and proline. Alternatively spliced transcript variants encoding different isoforms have been identified for this gene. [provided by RefSeq, Jun 2009] (NCBI Entrez Gene Database, 8659)
Link: https://ncbi.nlm.nih.gov/gene/8659
